Gene list: BRD-K29395450_PIK-93_SKBR3_3_h_0.37_um
Species: Homo sapiens
Database: Harmonizome dataset LINCS L1000 CMAP Signatures of Differentially Expressed Genes for Small Molecules
Set type: small molecule perturbation
Association: gene-small molecule associations by differential expression of gene following small molecule perturbation
Measurement: gene expression by L1000 assay

Increased expression (30):
DDX3Y, BCL11A, CA9, CXCL3, CFD, PLVAP, 1060P11.3, ADM, IDH2, RARRES2, EIF1AY, KDM5D, PCOLCE2, COXFA4L2, LPL, PXMP2, SEL1L3, LYZ, FABP5, PCK1, RPS4Y1, PCDH9, SERPING1, KCTD12, FHOD3,
SATB1, CXCL8, NEDD9, AEBP1, PLA2G2A

Decreased expression (26):
ADO, AFP, APOA1, ATP9A, CEACAM5, DHRS2, DNAJA3, EIF2S3, EIF5A, GRIA2, IFITM1, KLK5, LGR5, MSLN, MSX1, NMU, NQO1, NR2F6, NRGN, PDGFRA, PITX1, SQLE, TACSTD2, TRH, WNT5A,
XIST
